Set: MAPK3 knockdown 96h MCF7
Species: Homo sapiens
Database: Enrichr library L1000 Kinase and GPCR Perturbations
Set type: genes differentially expressed after knockdown, knockout, mutation or overexpression of the named gene
Resource: https://clue.io/

Up-regulated or higher (300):
LOC440792, KLHL25, WNT2B, NOTCH4, ETV3, HLA-DOA, SLC25A17, C22orf46P, PDGFB, EFR3B, FANCE, SPHK2, PRY, CC2D1A, RAD54L2, PTPN1, CRTC1, UNC93A, PDE12, DOP1B, RPS6KA6, TREML2, HSD3B1, TP53AIP1, ERCC4,
HESX1, DNAJC16, ERC2-IT1, RAPGEF3, CYLC1, PHAF1, RGS6, CNOT4, RUNX1, CEP164, ZNF770, NTSR2, RPL8, ZNF273, LOC257152, LINC01587, ZNF132, DRD3, ACVRL1, CHRNE, ASTN1, RPL3, IKZF1, KANSL3, RS1,
ICMT, LINC00588, MTSS1, FCGR1A, HNF1A, CACNA2D1, ZNF345, MTOR, SMAD5-AS1, CNTN5, MTHFSD, CRHR2, EPHA1, FRMD4A, NGDN, TUBA1B, ASIC3, TNFRSF4, SCN8A, ATXN8OS, GP6, SLC4A5, MED20, HES2, MOCS1,
NAG18, TRPC5, OPN1SW, CHST10, RPS28, HOXD3, CREBBP, PEX19, ADCY10, TRPV5, SCAND2P, PSKH1, SPATA31F2P, CIITA, KCNK7, IP6K1, PDE6B, VENTX, TRMT44, RAB40AL, PCDHGA1, TOX4, MYT1, BTRC, LRRN2,
DNAH2, GOLGA6A, HOXA3, OR7E19P, ARMH3, KIR2DS3, ZNF280B, VENTXP1, TMEM8B, CYP2D6, GPC1, LPAL2, GPR75, GEMIN8, AGRP, TACR3, ADAM22, ING2, CYP19A1, AMELX, TNR, AVPR1A, TRPC4AP, EDDM3B, RAB30,
MMP27, APEX2, ACAP2, DHX35, OPRPN, LOC100131825, FGF23, MSH4, PLEKHA8P1, EFCAB6, HERC2P3, NOX3, CCT8L2, AGFG2, FAM120C, HOXB5, PDE6A, DLK2, LINC03124, OR7C1, KCNV2, CASP10, TTC21B, SORCS3, GTF2A1,
DEDD, PSPN, FRMD8, PTPRB, MYH15, GPR50, ERICH1, RNF185, KRTAP2-4, KIR2DL4, SCTR, PRDM10, BTNL2, CFAP74, BPY2, DIPK2B, KRT36, FAM131B, C3orf36, APC2, MAX, NOL12, OR10H2, SLC9A3, SLC19A4P,
CHRNA6, DRC11, KLHL12, ZNF614, KLHL18, MCFD2, ALOX12B, ADPRH, NOS1, ADCYAP1R1, TTC4, LY6G6E, KIR2DL1, GPR4, RNF2, LOC100131298, TEX41, KLHL35, ST3GAL2, DNAJC28, ZNF154, RBM12B-AS1, SPAG11A, HBB, DCAF8,
VPS50, ZNF549, DRICH1, GCNT4, FLJ21369, MAGEC1, CD5, HCRTR1, HOXB8, LCOR, LAMA4, GRK4, ARFGEF2, FLJ11292, TAF12, GAN, AFF2, ZBTB40, MAP1A, SLC25A30, GTPBP10, CEP41, LOC100507284, ADTRP, GRIK4,
MIP, KRTAP4-7, PABPC1, LINC00574, KIF24, HUWE1, ADAM5, TAS2R16, KCNE2, RXFP3, ADAMTS12, ZNF500, DUSP21, LUZP4, IGF2R, ZNF79, IL21, PIN1P1, SPR, SLC28A2, TIGD6, COL4A3, ARHGEF15, TCF20, PTPRJ,
KCNK13, TMPRSS6, RASGRF1, FLJ20712, MTNR1B, ELOA2, CDKL3, EDDM3A, TAAR5, FAM215A, SLC39A2, CHMP4A, DLGAP1, CT55, ZSCAN32, CACNA1B, POM121L2, MYCNOS, ECEL1, ZNF335, SIGLEC6, PSD4, GPX5, IL19, MYCT1,
TRPC3, KCNA1, EDA, NADK, RUNX2, SEC14L4, DKFZP434C153, PSG11, INCENP, CRYBB1, CDKL5, KRTAP5-8, VAC14, PRR34, CCL1, TNNI3, CHRNB3, CTIF, TXNRD2, HAP1, GFOD3P, TRPC2, CRISP1, ST7L, SLITRK2

Down-regulated or lower (300):
GABRB3, GJA9, CACNA1S, ASAH1, ITGB1BP2, B4GALT6, LRP6, SCN4A, TMC7, PRPS1L1, RFX3, RPL7, DARS1, KCNH1, IFNA16, DENND2D, CHRNB1, ADH6, KIF17, H4C6, NAA35, GSK3A, EIF3E, SYN3, ATP1B4,
CNGB1, PAX4, OTUD7B, SOX14, TRMO, LAT2, RAB28, NPPA, RBBP9, KCNG1, ZZEF1, SLC35F5, COLQ, PPP1R3A, TRIM17, IBA57, WNT2, GOLGA8G, ACTN3, ZNF41, DMC1, KCNJ13, COX16, PLEKHG3, HOXC13,
NRL, NPVF, TMEM214, PIK3CD, CYP2A13, SIGLEC5, PSMF1, MSH3, CPS1-IT1, PLEKHH3, NSUN7, SP3P, KRT38, ANKS1B, SGCD, GPA33, DBNDD1, CCDC30, SSTR5, BABAM2, DSTYK, HTR6, OR6A2, ABCB11, EVX1,
IGKV1D-8, TBX6, PAQR5, CHM, LOC400084, PTGIS, CDON, CRYGD, IGHG1, IBTK, KALRN, BTN1A1, OR2H2, MATN4, PTGER3, ABCC9, ATF2, CASQ1, BLZF1, CABP2, DNPEP, DENND6B, IST1, SCAMP1, HLCS,
HCG4B, MAGEC3, THPO, ARHGAP28, COX10, RUSC1, VWA8, WNT10B, ENTPD7, USP22, RBM26, MYH1, RPL11, SYDE1, FAM224A, F2RL3, USP19, CHRNA2, ATAD5, TNNT3, KRT8P12, KNL1, ANKEF1, FAM3A, NR6A1,
TNNI3K, WDR4, LOC202181, PCDHA2, TRPV4, FGF7, ATRAID, TULP1, MAPK8IP1, GPR135, ATG13, ATP5F1B, IHH, PDE6H, MROH9, GSN-AS1, EFNA2, NQO2, MATK, TBX10, INS, USH2A, IDH3G, IGLV6-57, KIF1C,
HR44, KRT8, DGKE, PPIA, NIN, H2BC13, SPRYD7, FEZF2, H1-1, R3HDM1, EEF1B2, OSBPL7, SLC34A1, CALM2, SLC9A7, GPR157, ANKRD36BP2, AKAP1, NECTIN1, EXOC6B, RBP3, SLC5A4, HABP4, RBM4, DDR1-DT,
RAN, DIS3, NCBP1, SLC17A4, LDB3, DRD4, DYM, RERGL, NDEL1, IGHA1, SOCS6, TRDN, ACTG1, PPY, TFF1, OR2W1, EMID1, NEUROD4, CACNG5, HOXA4, MTMR10, ZFP64, H2AC15, IL5RA, RPS3A,
LATS1, CLDN14, FTL, TSKS, C14ORF56, CCDC144A, DNAAF8, NAGLU, KLF17P1, BTD, LINC00312, LOC100127886, CD58, NKTR, KCNAB3, EFNB3, CRX, MAP4K2, HFE, OCM2, LINC00260, MYF6, GLRA2, CKMT2, FMO6P,
KRTAP5-9, TMEM11, KCNA6, MIA2, CLCF1, MYO7B, ZNF343, NAA80, TPT1, CHRD, MIPEP, CBL, QPCTL, WWP2, MID2, PRKAA2, DLG1, TNFSF12, SOS2, LRCH1, NPPB, KCNMB2, IFNA2, PCDH11X, MEST,
ULBP1, OR1G1, BAIAP2L2, SEPTIN11, PDE4D, RBM34, CTDNEP1, KCNH6, DTNB, SGCA, SLC67A2, CLCN1, KIAA0319, RPL26, SHOX, ITPA, CSNK1G1, SNX29P2, TBX5, MATN1, CACNB1, FABP2, DNAJC22, SSTR2, ANKRD53,
SEC24D, PCNX1, IL11, PYHIN1, ARHGAP26, SLC25A3, NPTXR, RNF24, VHL, P3H3, ONECUT1, ANKRD26, EXOSC1, GRIK5, TRADD, FAM186A, COX8A, HUNK, HAND2, COL11A2, SNTB2, ZNF362, ERN2, CLPS, PMCHL1
